Base Excision Repair Step1: DNA Base Repair Initiation And Excision CHDI110
Mus musculus, Enrichr library HDSigDB Mouse 2021

Set type: gene signatures collected for Huntington's disease research
Resource: https://www.hdinhd.org/

Genes (10):
Neil2, Tdg, Crebbp, Neil3, Nthl1, Smug1, Neil1, Ogg1, Ep300, Ung
